Set: Suz12 KO mouse GSE31354 sample 1332
Species: Mus musculus
Database: Enrichr library Gene Perturbations from GEO
Study: GSE31354
Set type: genes differentially expressed after knockdown, knockout, mutation or overexpression of the named gene
Resource: http://www.ncbi.nlm.nih.gov/geo/

Up-regulated or higher (198):
Acadm Anp32b Apoe Asns Ass1 AU015836 AU018091 Bccip Bclaf3 C1qbp Calcoco2 Ccnb2 Cd9 Cdc5l Cdt1 Chchd10 Ckb Cndp2 Cox4i1 Cox6c Cripto D7Ertd143e Dhx16 Dnmt3l Dppa2
Dppa5a Dpy30 Dynlt1a Eef1a1 Eif2s2 Eif3d Eif4a2 Eif4b Eif4ebp1 Enah Epop Eprn Erdr1x Erh Ero1a Esrrb Etfb Fau Fbl Fbxo15 Fgf4 Fmr1nb Fth1 Gabarapl2 Gars1
Gjb3 Gm10709 Gm12508 Gm16374 Gm4076 Gm5805 Gm6402 Gm8225 Gpx4 Gsta4 Gstp1 H19 H2ac23 Hdac6 Hmces Hmgb2 Hprt1 Hspb1 Idh3g Ifitm1 Ifitm2 Impdh2 Ipo5 Jarid2 Kdm3a
Klf2 Klf4 Klhl13 L3mbtl2 Lama1 LOC100044627 LOC100048552 LOC100503055 LOC100504949 LOC630855 Lrpap1 Mageb16 MARC2 Mcm7 Mkrn1 Mreg Mrfap1 Msh2 Msh6 Mt1 Mt2 Mybl2 Mylpf Nanog Nars1
Ndufa1 Nfatc2ip Nop10 Npm1 Nr0b1 Ooep Parp1 Pfdn6 Pnma5 Pold2 Pou5f1 Ptma Rab3a Rbfa Rbpj Rbpms2 Rcor2 Rhox5 Rpl10 Rpl10a Rpl13 Rpl14 Rpl15 Rpl17-ps10 Rpl17-ps9
Rpl18a Rpl19 Rpl23 Rpl23a Rpl26 Rpl27a Rpl28 Rpl31-ps12 Rpl35a Rpl36al Rpl36a Rpl37a Rpl37rt Rpl38 Rpl39 Rpl39l Rpl4 Rpl41 Rpl7a Rpl8 Rplp1 Rplp2 Rps11 Rps14 Rps15 Rps15a
Rps16-ps2 Rps17 Rps18 Rps18-ps6 Rps20 Rps23 Rps26 Rps27rt Rps28 Rps3a1 Rps4l Rps4x Rps5 Rps6-ps4 Rps7 Ruvbl2 Sall4 Tdh Senp3 Set Spp1 Slc25a5 Slc29a1 Slc3a2 Slc7a3
Snhg3 Snhg8 Snrpd2 Snx5 Sox2 Srsf5 Stmn1 Tcl1 Tex19.1 Tipin Trap1a Trim28 Ubald2 Ubb-ps Ube2a Ube2s Uba52 Upp1 Vdac1 Zfp57 Zfp600 Zfp982

Down-regulated or lower (402):
3000002C10Rik, Abracl, Acat3, Acta1, Acta2, Actb, Actc1, Actg1, Actn1, Actr2, Actr3, ADSS, Ahcy, Aimp2, Ajuba, Akap12, Akr1a1, Amd1, Amotl2, Anxa1, Anxa2, Anxa3, Anxa5, Ap2m1, Ap3s1,
Aprt, Arf1, Arf4, Arhgdia, Arid1a, Arl4c, Arpc2, Arpc4, Arpc5, Atp5f1b, Atp5mc3, Atp5pb, Atp6v0c, Atp6v0e, B2m, Basp1, Baz1a, Bcam, Bcar1, Bex1, Bex3, Bex4, Bhlhe40, Bmp4, Bsg,
Btf3, Ca2, Cald1, Calm1, Calm2, Calr, Canx, Capn2, Capns1, Capza2, Capzb, Carhsp1, Carm1, Cav1, Cbfb, Ccn1, Ccn2, Ccnd1, Ccng1, Cd151, Cd24a, Cd81, Cdc42, Cdh1, Cdk2ap1,
Cdk4, Cdkn1a, Cdv3, Cfl1, Chchd1, Chchd2, Cited2, Cks1b, Cldn6, Cldn7, Clu, Cnih1, Cnn1, Cnn2, Cnn3, Col1a1, Cox6a1, Cox6b1, Cpne1, Crip2, Cryab, Cs, Csde1, Csrp1, Cstb,
Ctbp1, Ctnna1, Ctnnb1, Ctsd, Ctsl, Dbn1, Ddb1, Ddit4, Ddx3x, Dhx15, Dnajc9, Dnmt3b, Dok2, Dpysl2, Dsp, Dstn, Dusp1, Dusp14, Dusp4, Dusp6, Dynll1, Eef1b2, Eif1, Eif3c, Eif3f,
Eif4g2, Eif5a, Emb, Enc1, Eno1b, Epha2, Fabp5, Fam107b, Fat1, Fkbp1a, Flna, Fn1, Fndc3c1, Frmd8, Fscn1, Fstl1, Ftl1, Ftl2-ps, Fus, Fzd2, Gap43, Gapdh, Gbp2, Gbp2b, Gdi2,
Gja1, Glipr2, Glrx5, Glyr1, Cycs, Gm13363, GM19558, Gm19579, GM20253, Gm3150, GM3601, Gm5526, Gm6788, Gm7334, Gm7536, Gnas, Gnb1, Gnb2, Gng3, Gng5, Gpc4, Gpi1, Gpx1, Grb10, Gsn,
Gtf2e2, H3f3a, H3f3b, H3f5, Hacd1, Hdgf, Hmga1b, Hmga2, Hmgcs1, Hmgn1, Hmgn2-ps1, Hnrnpa2b1, Hnrnpab, Hnrnph1, Hnrnpk, Hnrnpu, Hpcal1, Hpf1, Hsp90ab1, Hsp90b1, Hspa5, Hspa8, Idi1, Igf2bp1, Igfbp2,
Igfbp3, Ilk, Irs1, Itga3, Itgb1, Kctd10, Klhl9, Kpnb1, Krt18, Krt19, Krt8, Laptm4a, Lasp1, Ldha, Lgals1, Lin28a, LOC100503721, Lrrc59, Lrrc8a, Lypla2, Magoh, Manf, Marcks, Marcksl1, Mdk,
Mdm2, Msn, Mtch1, Mtm1, Myadm, Myh10, Myh9, Myl12a, Myl6, Myo1c, Naca, Nckap1, Nedd4, Nefl, Niban2, Nme1, Nme2, Myc, Nrep, Nt5dc2, Nuak1, Nutf2, Odc1, P4hb, Pa2g4,
Pabpc1, Pcbp2, Pcbp4, Pcna, Pcnp, Pdia3, Pdlim7, Pdpn, Pea15a, Perp, Pgam1, Pgam5, Phlda1, Phlda3, Phldb2, Pim1, Pim2, Pip4p2, Pkm, Plac8, Plin2, Plk2, Plod2, Plp2, Pmaip1,
Ppa1, Ppib, Ppm1g, Ppp1r18, Ppp2ca, Ppp2cb, Ppp2r1a, Prdx2, Prkci, Prmt1, Prom1, Prpf8, Cap1, Prtg, Psma2, Psmb7, Psmd14, Ptp4a2, Pxdn, Pmp22, Rac1, Rap1b, Rbbp4, Rbbp7, Rbms1,
Rbp1, Rcn2, Reep5, Rhbdf1, Rheb, Rhob, Rnd3, Romo1, Rpl24, Rpl7, Rplp0, Rps24, Rps27l, Rps8, Rras2, Rtn3, Rtn4, S100a10, S100a11, S100a6, Scd2, Sco2, Scpep1, Selenow, Sem1,
Septin11, Septin2, Serpinb6e, Serpinh1, Sfn, Sinhcaf, Skil, Slc25a4, Slc27a2, Slc2a1, Slc2a3, Snhg6, Snrpb, Snrpe, Snx17, Acat2, Sox11, Sparc, Spcs1, Sprr2a1, Sprr2a2, Sptan1, Sqle, Srsf1, Srsf9,
Ssr3, Stmn2, Stt3b, Sumo2, Tagln, Tagln2, Tax1bp3, Tbca, Tceal8, Tceal9, Tcp1, Tdg, Tes, Tfdp1, Tgfb1i1, Thbs1, Tma7, Tmed2, Tmem126a, Tmem165, Tmsb10, Tmsb4x, Tnfrsf12a, Tomm20, Tpi1,
Tpm1, Tpm2, Tpm4, Tpt1, Tspan9, Tuba1a, Tuba1b, Tubb5, Tubb6, Ubc, Ube2e1, Ube2v1, Uqcrc1, Utp4, Vasp, Vcl, Vcp, Vdac2, Vim, Wdr1, Ybx1, Ybx3, Ywhab, Ywhae, Ywhah,
Ywhaq, Zyx
